Set: ZNF184
Species: Homo sapiens
Database: Harmonizome dataset LINCS L1000 CMAP CRISPR Knockout Consensus Signatures
Description: zinc finger protein 184.  (NCBI Entrez Gene Database, 7738)
Link: https://ncbi.nlm.nih.gov/gene/7738
Set type: gene perturbation
Association: gene-gene associations by differential expression of gene A following perturbation of gene B
Measurement: gene expression by L1000 assay

Increased expression (250):
NFATC3, HOPX, CXCL13, ACSL1, TACSTD2, SYNGR3, ISG15, BASP1, NEAT1, IRS2, EXPH5, NXN, APOD, MRPS16, DSP, RGCC, MGLL, TOX3, CHP1, BTG1, ABCG1, CCL19, IFI44L, PERP, CYP4B1,
FXYD3, LAMP3, MAP7, ADGRF5, TIMP3, INHBB, CEACAM6, LIMCH1, EPB41L4B, CCNG2, SFTPB, S100A14, DNAJA3, CST6, CCR1, CD163, PPL, MREG, MLPH, DMXL2, S100A8, RIN2, CSAD, MYO1B, DOCK9,
POLG2, ARHGAP29, FABP4, TIMP1, NBPF10, RNASE1, PUM1, FN1, MAOA, AZGP1, GNA11, KRT1, GJA1, KRT7, PRKCZ, S100P, SFTPC, AQP3, EXT1, CYP1B1, USP18, ABHD2, GUSBP3, SFTPD, TPD52,
MYH9, PAX5, TGM2, ATP8A1, CSF2RB, NPY, LYST, SFTPA2, KRT17, PRSS8, MAF, AMH, PILRB, RAB25, HTATIP2, S100A9, ZNF185, TCTA, EFNA1, SPOCK1, GPRC5A, F5, IFI27, A2M, AKAP1,
FKBP11, PLA2G7, KRT16, YBX3, HSD17B6, ALDH3A2, IKZF1, GEM, CXCL10, GSTA4, ANXA3, FGG, IRF7, MAFB, CRABP2, HPGD, WASL, DEGS1, ARAP2, ESRP1, LCK, TBC1D8, EGFL6, RND3, KCNN2,
KLF5, PHACTR2, GNAS, RFTN1, SFN, AKAP9, LYPD3, CWH43, FLVCR2, KIF5B, ZNF750, SCEL, PON3, CD14, ZNF281, SCGB2A2, SH3BGRL, CXCL9, TACC2, CDS1, OAS1, CTSH, CRK, ARID1A, CST1,
CPM, S100A2, KRT14, ZKSCAN1, H2AC25, KDR, HDHD5, CXCR4, MSMB, NETO2, RBM47, BRD4, CALML5, C1orf56, GAREM1, TJP2, COL4A2, COL4A3, NADK, C5AR1, IFIH1, STK39, CTSA, CCNL2, CACNA1D,
CCR7, LRRFIP1, ACTN1, MICAL2, MCOLN1, SERPINB5, DYNLL1, SIDT2, SHANK2, IGF2R, SLC39A6, SMAD7, GLUL, SMPDL3A, IL2RB, CCNA2, PLAAT3, CAPN2, SPON2, CAMKK2, LEF1, DSG1, AQP9, SCARB2, SQLE,
PBX3, LAMP1, GPR37, TTC39A, EIF4G1, SLC31A2, BLNK, HSPA1A, FASN, CHI3L1, C1QA, PKD1P1, IRF8, CYP11B2, ITGAM, SULT2B1, DLG5, PAWR, TENT5A, ESRP2, ATF7IP, LMO3, RASGRP1, GNB2, TCIM,
CTSD, IRS1, ZCCHC2, SLC6A14, POU2AF1, GSE1, CCL13, NPIPA1, CYP2B6, GLS2, ZSWIM8, OTUD3, CAV2, CROCCP2, OPN3, SPINK2, CDH5, USP25, FLRT3, ZMIZ1, DUSP10, CLDN4, DVL1, NINL, BCAR3

Decreased expression (250):
ZDHHC6, CHEK2, CASP10, OLFM4, ADD3, DHRS2, ADAMTS1, SERPINE2, GAPDH, GPC3, LCN2, GSTM3, DUOX2, FCGBP, WFDC2, MATN2, DIRAS3, CDH2, NLGN4X, CFI, MDFIC, CNOT4, VPS35, KRT13, FAR2,
TFF1, GATM, AKR1C3, PLAT, HSPA8, ITM2C, GCA, DOK5, PDE4B, HBB, PRKD3, HMGB2, TMOD1, FABP6, ASH2L, IFT52, SMC1A, RCAN1, PDZK1IP1, MAP2K6, DEFA6, CHMP2B, HNRNPH1, PLSCR1, COL14A1,
SSPN, REG3A, RNASET2, AK4, GMPR, FTO, FABP7, SPRR3, HS3ST3A1, SLC16A4, CTNNB1, GSTO1, UGT2B28, SOD1, THYN1, RUVBL1, MCUB, CXCL12, SUPV3L1, DYRK4, FUT8, IFI16, PSMB3, CCL20, DEFA5,
TCEA1, MAL, REG1A, TCEAL2, PDCD4, PLA2G2A, ERLIN2, IL16, DLK1, FAM171A1, SUB1, TMT1A, ITM2A, SNRPB, GYPC, ALDOB, EIF4EBP1, KLF2, SRSF3, RPP30, MAGEA3, VDAC3, TOR1AIP1, HNRNPU, SEL1L3,
NUCKS1, F3, CASP1, PLP1, RPP40, PRRG1, CCNG1, DZIP1, SELENOW, CFH, TATDN2, BIRC5, HMBS, MAMLD1, MMP3, SNRPG, RWDD2B, FLOT2, PDGFD, NFU1, NUP37, JAM2, ANO10, CEMIP, ELOVL6,
H3-3B, KCNJ16, MUC2, BMP6, SOX17, EXT2, HMGN3, PLPBP, ABHD10, NQO1, NRN1, GPX7, G3BP1, TMED2, TMEM38B, BAMBI, RAD51, CNN1, SHQ1, WNT5A, ECI2, PADI2, LTA4H, DEPTOR, MYRF,
SNRPB2, PRKACB, LRRC49, MDK, LSM1, RARRES1, CBX3, ATRAID, GLIPR1, SUMO3, MAGED2, TRMT5, OGN, LGALS13, BUB3, SFRP1, SPINK4, MYBL2, TMEM47, SPC25, CASP4, NXT1, LRRC17, MRPL39, IL1R1,
OLFM1, PARPBP, VBP1, DDIT4, HSPA13, NSL1, SRBD1, ATP5F1C, MAP1A, FHL1, BTBD1, RBM34, PFKFB3, PPP1R1A, CLIP3, ELP4, CSGALNACT1, DPEP1, NAT1, DPYSL3, GPD1L, DUSP11, G6PC3, IFITM2, FABP1,
HLTF, WDR41, ADGRE1, FGFR4, DNAJB4, SMARCA2, BLM, GAP43, PIR, NUP107, RNASEH2A, STK17A, CDC123, PTK2, ZFP36L2, MUC16, CYREN, UBE2C, BNC2, AQP1, ATP10B, TP53I3, DCXR, TENT5C, PFDN5,
GMPS, ADAM28, NUP93, HPF1, RPA3, ILKAP, SELENBP1, ARHGAP15, APOO, SKA1, ANPEP, EEF1A2, TCF21, SRGN, HADHA, TTC1, EIF3K, REG1B, SRPX, MACIR, HSDL2, SPINK1, HOXD1, NOL3, RBM22
